# CRCGN010_HEPG2_24H:F19

Organism: Homo sapiens
Source: Harmonizome dataset Carcinogenome Chemical Perturbation Carcinogenicity Signatures
Set type: small molecule perturbation
Association: gene-small molecule perturbation associations by differential expression of gene following small molecule perturbation
Measurement: gene expression by L1000 assay

furfural 38.8 um perturbation at 24 h in HEPG2 (Carcinogenome)

Increased expression (18):
- C2CD2 (C2 calcium dependent domain containing 2)
- NUDT9 (nudix hydrolase 9)
- PNKP (polynucleotide kinase 3'-phosphatase)
- IKZF1 (IKAROS family zinc finger 1)
- GPER1 (G protein-coupled estrogen receptor 1)
- CSK (C-terminal Src kinase)
- NOTCH1 (notch receptor 1)
- CHMP6 (charged multivesicular body protein 6)
- THUMPD2 (THUMP domain 2 tRNA and snRNA guanosine methyltransferase)
- ABHD6 (abhydrolase domain containing 6, acylglycerol lipase)
- PACSIN3 (protein kinase C and casein kinase substrate in neurons 3)
- POLG2 (DNA polymerase gamma 2, accessory subunit)
- EGF (epidermal growth factor)
- TAF2 (TATA-box binding protein associated factor 2)
- HLA-DMA (major histocompatibility complex, class II, DM alpha)
- AZIN2 (antizyme inhibitor 2)
- TNFRSF1A (TNF receptor superfamily member 1A)
- LCN2 (lipocalin 2)

Decreased expression (28):
PLK1, IARS2, CCNB2, GNAS, CNDP2, FASTKD5, HACD3, CD58, LDHD, ST6GALNAC2, TARBP1, PCNA, KDM3A, DNM1L, TLR4, OXA1L, DHRS7, CAB39, CDC20, ACOT9, NRIP1, PKIG, SLC35F2, FIS1, LGI1,
TLE1, FGFR4, MRPL37
